CPC006 SW948 6H-cay10594-20.0
Homo sapiens, Enrichr library LINCS L1000 Chem Pert

Set type: genes differentially expressed after treatment with a drug or compound
Resource: https://clue.io/

Up-regulated or higher (51):
- RETREG2 (reticulophagy regulator family member 2)
- ARHGEF7 (Rho guanine nucleotide exchange factor 7)
- CRBN (cereblon)
- COX7A2 (cytochrome c oxidase subunit 7A2)
- COQ8A (coenzyme Q8A)
- PPARG (peroxisome proliferator activated receptor gamma)
- CD55 (CD55 molecule (Cromer blood group))
- PLS1 (plastin 1)
- DYNLT1 (dynein light chain Tctex-type 1)
- BNC2 (basonuclin zinc finger protein 2)
- PGGHG (protein-glucosylgalactosylhydroxylysine glucosidase)
- PRKAG2 (protein kinase AMP-activated non-catalytic subunit gamma 2)
- CREB1 (cAMP responsive element binding protein 1)
- CD8B (CD8 subunit beta)
- STX1A (syntaxin 1A)
- CCDC144A (coiled-coil domain containing 144A)
- HSD17B11 (hydroxysteroid 17-beta dehydrogenase 11)
- CA14 (carbonic anhydrase 14)
- ERLIN1 (ER lipid raft associated 1)
- APOE (apolipoprotein E)
- GDI2 (GDP dissociation inhibitor 2)
- GAD2 (glutamate decarboxylase 2)
- JUN (Jun proto-oncogene, AP-1 transcription factor subunit)
- TRIM13 (tripartite motif containing 13)
- DHX9 (DExH-box helicase 9)
- CBLL1 (Cbl proto-oncogene like 1)
- ACP1 (acid phosphatase 1)
- AK2 (adenylate kinase 2)
- TCERG1 (transcription elongation regulator 1)
- PRKAR1B (protein kinase cAMP-dependent type I regulatory subunit beta)
- IDUA (alpha-L-iduronidase)
- CDHR1 (cadherin related family member 1)
- DCAF10 (DDB1 and CUL4 associated factor 10)
- BAHCC1 (BAH domain and coiled-coil containing 1)
- KNL1 (kinetochore scaffold 1)
- ANP32A (acidic nuclear phosphoprotein 32 family member A)
- SNCA (synuclein alpha)
- ADH5 (alcohol dehydrogenase 5 (class III), chi polypeptide)
- DENR (density regulated re-initiation and release factor)
- CCL25 (C-C motif chemokine ligand 25)
- APOC4 (apolipoprotein C4)
- MSX1 (msh homeobox 1)
- PTGES (prostaglandin E synthase)
- CLN5 (CLN5 lysosomal BMP synthase)
- EPB41L1 (erythrocyte membrane protein band 4.1 like 1)
- ATG5 (autophagy related 5)
- ASMTL (acetylserotonin O-methyltransferase like)
- ASS1 (argininosuccinate synthase 1)
- ABCC6 (ATP binding cassette subfamily C member 6)
- GRM4 (glutamate metabotropic receptor 4)
- CD93 (CD93 molecule)

Down-regulated or lower (24):
ATP6V0E1, CAPNS1, CD320, CDC42, CEACAM7, CENPC, CLASP2, CRYBB1, CTRB2, EID1, EML3, FGFR3, GATA2, GFRA3, HFE, HSPA1A, HSPH1, IGHM, IL16, MAN2B1, MELK, PRKACA, PSMB5, RPL39L
